Organism: Homo sapiens
Source: CM4AI KOLF21J CRISPRi Gene Perturbation Atlas, Harmonizome

Up-regulated genes (230):
DRC7, NRIP2, B4GALT6, PCDHA2, SDSL, VIPR2, SHFL, PPRC1, MDGA2, USF2, C2CD4A, CEBPE, TBATA, PRSS55, LY86, WT1, JSRP1, SIRPB1, SPMIP11, GRINA, ODF4, ZNF461, SLC22A16, FOLR1, ANKRD34A,
COL8A1, TWIST1, MUC16, ARMS2, BEST1, CFAP65, GCSAM, ZAN, OR52A5, CBY2, PFKL, PRSS57, SDR16C5, KCNB1, SLC30A3, LRRC32, PI15, B2M, TMEM271, CYP8B1, PLAGL2, DLX3, EPHB2, FAM9C, LGALS14,
GPX5, CLEC12A, PRDM12, CXCR5, KLHL6, NPFF, F8A1, PABPC1, ECRG4, MZB1, MFGE8, PTH2, UEVLD, CAMP, SPDYE16, EXOC3L1, CABP4, ANGPTL5, TJP2, COPS6, MINDY4, ESAM, SVEP1, FRMD1, NCCRP1,
SLC18A1, TNFRSF11B, SKIC8, CNTD1, MS4A6E, GRP, TOPAZ1, CCL19, STX4, NMUR2, CPSF4L, PON1, CCR6, KIF12, IGFBP1, OTOP2, BNC1, ACE2, AHSG, IQCF1, NGB, WFDC10A, QNG1, CRYBB3, SMIM5,
GPX6, FAM221B, GGT5, SPMIP10, SGPP2, FMO5, TRIM10, ADRA1D, UGT1A8, NEU4, TAS2R19, ZAR1L, ROPN1, EXD1, SFTA2, PLVAP, OR8D4, BMP3, NTN5, LOC124906010, TUBB1, SLC46A2, TAF10, TMEM40, CTXND1,
IL37, SLX1A, ZCCHC8, SH2D6, FMO2, CFI, HMGCR, FOXG1, VPS33A, OR2A1, PTPRH, TEX13C, PTPN22, BIRC7, ATM, ANKRD33, BLNK, RSPH4A, NEURL3, ZNF575, MYL3, PITRM1, TOMM20L, PGR, CFAP45,
ANGPTL4, CCDC148, NKX6-1, NUP107, OXGR1, NPY2R, PPP3CC, GABRA4, PPP1R9A, MGAM2, PATE4, SESN1, KCNE4, OAS3, KIAA1755, GLT6D1, EQTN, AGTR1, HPGDS, PPY, CLEC6A, CLMN, SERTM2, IZUMO4, SLC27A2,
PDE8B, LOC102724877, CCDC87, RNF6, CFAP99, FAM228A, SLC25A23, SYNGR4, GZMM, ODF1, TSLIG2, SYT15, RD3, CEACAM21, BNIP1, TAS1R2, POU1F1, ADAM20, MRPL15, SLC38A8, TASL, ERICH1, GZMK, DBX2, SIGMAR1,
WRN, CSTA, SMLR1, ZFP57, TTC19, KDF1, KRT86, ARHGEF38, IFIT1B, H2AC25, C19orf73, H4C14, HSPA1B, LVRN, KRT15, COCH, C10orf53, CCDC197, MXRA7, METTL21C, GNAZ, BSND, C19orf67, CYBB, BICDL2,
PAX6, OR10K1, APOL6, CMPK2, MAN2B2

Silenced gene: B3GALNT1
